MPEP
Homo sapiens, Enrichr library LINCS L1000 Chem Pert Consensus Sigs

Set type: genes differentially expressed after treatment with a drug or compound
Resource: https://maayanlab.cloud/sigcom-lincs/#/Download

Up-regulated or higher (249):
ABCC5 ABHD11 ACOT7 ADARB1 ADCY9 ADGRG6 ADO AEBP1 AFP AKR1C3 ALDH2 AMIGO2 ANKS1A ANPEP ANXA3 ANXA9 APLP2 ARAP1 ARNT2 ATAD2 AUTS2 BAD BASP1 BAX BCHE
BGN BLNK BRD4 BSCL2 BST2 C2CD2 C7 CAMKK2 CASP10 CAVIN1 CBR3 CCDC86 CCDC92 CCN1 CCR5 CD9 CDC25A CDH1 CDKN2C CDS1 CEBPA CERK CES1 CHD8 CLDN3
CLDN4 COL4A3 COL4A6 COL6A1 CRHBP CSRP1 CXCL9 CYP1A1 DDX42 DENND1B DFFB DGKZ DHFR DKC1 DLK1 DLST DOCK9 DSTN EGR2 EIF1AX EIF4G1 EIF4H ENG ENPP1 EPCAM
EPHA3 EPN2 ERC1 ESR1 ETS1 FBP1 FEN1 FEZ1 FLNA FN1 FOLR1 FRY FTH1 FUS FXYD6 G3BP1 G6PD GAB2 GABPB1 GABRE GALNT3 GANAB GATAD2A GDPD5 GPM6A
GPRASP1 GPX3 GSTM2 GSTP1 HAMP HBB HBEGF HIRA HLA-DQA1 HMOX1 HNRNPA0 HNRNPL HOPX HSPG2 HSPH1 IARS2 IGHMBP2 IPO13 IRAK1 ITGB1 ITPR3 KIF5B KRT18 KRT7 KYNU
LAMA5 LAMB1 LAMP5 LIG1 LIMCH1 LMNB1 LPAR6 MAF MAGEA3 MAPKBP1 MEIS2 MELK MEST METRN MGP MICALL1 MLF2 MTCL2 MTUS1 MXRA7 NAP1L2 NBPF10 NCF2 NKG7 NLGN4X
NOTCH1 NPDC1 NPL NR1H2 NUCKS1 NUP214 NUTF2 PBX1 PBXIP1 PDAP1 PDIA3 PDZD2 PEG3 PFKM PICALM PITX1 PLCB3 PLEKHM1 PLS3 PODXL PPP1R13B PPP1R14B PPP2R2B PPT1 PRDX1
PRKCZ PRMT1 PROM1 PRPF19 PSMD3 PTK2 PTK2B PTP4A3 PTPRN2 PTTG1IP PVALB QPCT RAB25 RAD23B RAMP1 RASIP1 RFC2 RFX5 RPS4Y1 RPS6KA1 RRBP1 RTN1 S100P SCAND1 SCG5
SCRIB SERINC5 SFRP1 SIDT2 SLC7A5 SLIT2 SMARCA4 SNCA SNX1 SORL1 SPHK1 SPINT2 SPRED2 SSBP2 STIP1 STK25 SUV39H1 SYNE2 SYNJ1 TACSTD2 TCERG1 TENM1 TFAM TGFB1I1 TMEM126B
TMEM243 TMT1A TOMM34 TPD52L2 TRAF4 TRAPPC3 TRIM28 TRMT112 TSPAN13 TTR UBE2C UBL3 UCP2 UPF3B VAMP1 VAMP8 VASH1 WWC3 YWHAB ZDHHC11 ZFP36L1 ZFPM2 ZNF468 ZNF83

Down-regulated or lower (249):
ABCC4, ACAA1, ACSL1, ADAM28, ADCY2, ADD3, ADGRG2, ADH1B, ADM, AGTR1, AK4, ALDH1A1, AMACR, ANKRD28, ANXA1, AOC1, AREG, ARL4A, ASS1, BAMBI, BBOX1, BEX3, BICC1, BMP4, C1S,
CA12, CA2, CAMK2N1, CASP7, CAV2, CCL2, CCL20, CCNG1, CD36, CEACAM1, CFB, CFD, CFH, CHAC1, CHL1, CHPT1, CLCA4, CLDN8, CNN3, CNOT4, COCH, COG7, COL15A1, CRAT, CRELD2,
CST1, CTNNA2, CTSG, CXCL1, CXCL14, CXCL2, CXCL3, CXCL5, CXCL8, CYBRD1, CYTIP, DAXX, DCLK1, DCN, DDIT4, DEFB1, DEPTOR, DHCR24, DNAJB2, DNAJB9, DPH5, DPP8, DPYD, EFEMP1, EGR3,
EREG, F12, F3, FABP5, FADS1, FADS2, FGF9, GADD45A, GGH, GJA1, GNAI1, GNG11, GPER1, GPR137B, GREM1, GULP1, HDAC9, HERPUD1, HES1, HGD, HLA-DRA, HMGCS1, HOMER1, HOXA5, HOXB2,
HOXB6, HOXB7, HOXD1, HP, HSPA13, HSPA2, IER3, IFITM2, IGFBP2, IL1R1, IL7, IMPA1, IRAK3, IRS2, ISG20, ITGA4, JAG1, JCHAIN, KCNJ2, KLF4, KRT20, KRT23, LAMA3, LCN2, LMCD1,
LPAR1, LPIN1, LRRC17, MANF, MAP2K6, MAPT, MCTP1, MICAL2, MID1IP1, MKNK2, MLF1, MME, MMP12, MMP7, MPC2, MSMO1, MT1X, MT2A, MYBPC1, NAV3, NDN, NETO2, NFE2L2, NNMT, NPTX2,
NR4A2, NTS, NUDT11, NUSAP1, OXTR, PCCA, PCK1, PCOLCE, PDGFD, PDLIM1, PDP1, PDZK1, PDZK1IP1, PLA1A, PLPP2, PON2, POPDC3, POSTN, PPM1H, PPP1R1A, PRR7, PSAT1, PSMB8, PTGFR, PTN,
PTPN3, PTX3, RARRES1, RARRES2, RBP1, RCAN1, RCN1, RGCC, ROBO1, RRAGD, RRAS2, RUNX3, S100A7, SATB2, SCGB1D2, SCGB2A2, SERPINF1, SERPING1, SLC16A1, SLC4A4, SLC67A1, SMAD1, SMAGP, SMPDL3A, SOD2,
SOX9, SPINK1, SPINK5, SPOCK1, SST, STC1, STC2, STEAP1, STK39, STN1, STOM, SULF1, SULT1C2, SYBU, TBC1D9B, TCEAL9, TCIM, THBS2, TIMM9, TIPARP, TMC5, TMEM176A, TMEM176B, TMX4, TNC,
TNFAIP6, TOR1A, TOX3, TPH1, TPSAB1, TPSB2, TPST2, TRIM2, TSC22D3, TSNAX, TSPYL5, TWIST1, UBE2E3, VCAN, VLDLR, VWA5A, WIF1, WNT5A, XBP1, YBX3, YTHDF1, ZFAND5, ZFP36L2, ZMYM2
